Gene list: CPC006 NCIH596 6H-imd 0354-10.0
Species: Homo sapiens
Database: Enrichr library LINCS L1000 Chem Pert
Set type: genes differentially expressed after treatment with a drug or compound
Resource: https://clue.io/

Up-regulated or higher (116):
ZNF287, INHBE, KLHL27, CLEC11A, CASP10, PLSCR2, UBQLN2, GDI2, NXT1, IFNA2, ZNF83, PTMA, MAOB, IPPK, GNL3L, ACTG1, AK2, ADCY2, ATP2A3, CA14, FRS2, CACNB2, DPM2, EMC7, SLC35E1,
FAM13B, ERAP1, HDAC6, ERBB3, SLC29A1, CIB2, PPIG, AMDHD2, NQO2, SH3BP5, ESR1, PLOD2, RFX1, TRIM13, KIF5C, C2CD5, ENDOU, BAG3, PHKB, HTR3A, CDH3, PODNL1, PLS3, CA4, LIMCH1,
FOXO4, ARHGAP28, RNASEH2A, JUN, SQLE, FAM149B1, CD40, KPNA6, C5, NPC1, MAIP1, UBE2C, CASP1, KAZALD1, CLDN7, PRX, ADCYAP1, CCL25, BBS4, ADAMTS7, PTK2B, AGL, PEA15, CALU, CDK17,
SNAP25, ZNF821, SPPL2B, PLXNA1, TIMM44, CLN5, ARID3B, ASRGL1, PLVAP, BCL6, FBXL12, SLC30A10, RIMS2, AZGP1, DDX60, PLP1, CHRNG, CAPG, CREBZF, B3GALT4, CCZ1, SLC38A6, TJP1, CFH, SRGN,
RHOV, LTA, GAR1, PLXDC1, JPT2, PPP1CA, CYP3A43, SSTR3, EPHA3, MNAT1, DENND2D, GP2, SPIDR, PREPL, BHLHE40, ARID5A

Down-regulated or lower (69):
ACOX1, ACTR5, ADAMTS8, ALOX5AP, ANAPC5, ARHGAP26, ARHGEF16, ARL1, ARTN, ASAH1, ASB8, ASIC2, ATP5MG, ATP5MJ, ATP6V0A1, ATP6V1G1, ATP8B4, ATP9B, ATRX, ATXN2L, AURKA, CACNA1I, COMMD8, CYP1A2, DAXX,
DICER1, DLGAP1, DNAH3, DNAJC9, DUSP6, ERG, ETF1, FZD7, GFPT1, HSPH1, IGHM, IL21R, KAZN, KIAA0485, KRT12, KRT13, LHX1, LOC100170939, MELK, METTL4, NCK2, NOC2L, NPR2, NR0B1, NR0B2,
NTRK2, PLK1, RAB11FIP2, RAB27A, RNF19A, RNH1, RPAP1, SCP2, STAMBP, TAF7L, TALDO1, TANC2, TDRD3, TEP1, TOMM70, ZNF783, ZNF79, ZNHIT2, ZNHIT6
